Organism: Homo sapiens
Source: Harmonizome dataset Carcinogenome Chemical Perturbation Carcinogenicity Signatures
Set type: small molecule perturbation
Association: gene-small molecule perturbation associations by differential expression of gene following small molecule perturbation
Measurement: gene expression by L1000 assay

Increased expression (82):
NR3C1, PTGS2, SLC37A4, AMDHD2, SPAG4, AGL, INTS3, ID2, HBB, PPP1R13B, MXRA7, HBA1, NFATC3, KDM5A, ZNF134, NPIPB6, HLA-DRB3, MAGEA11, LOC128966597, FBXO34, SYNJ2BP, CKB, SMG5, CYP2W1, EPS8L2,
GNL1, QPRT, DES, KPNA3, TNXB, ATP6V1D, C1QB, SH2D1A, IL22RA1, CHFR, CETP, IL13RA2, NKX2-1, LOC105379278, SKAP2, BARX2, GATA4, IGLL1, TTK, APOA1, PRSS8, NECAB3, LGR4, SMAD7, ELMO3,
AGR2, DOK4, NUDT18, HLA-DRA, ACE2, KRI1, ABCA8, SAMD9, NR1D2, ANKRD6, ZNF551, SBNO1, CAPN3, IRAK1, CENPE, YY1AP1, NUBPL, C1GALT1, PPP2R2A, TAX1BP3, NDC80, NDNF, RALA, DUX4, CDHR2,
GYS1, SDHAF3, FRZB, CCL23, KANK2, EFNA1, CCNA1

Decreased expression (78):
TRAPPC3, KRT14, HMG20B, MRPS15, PRPF4, COPS7A, DNAJA3, AGO1, MALT1, PCCB, G3BP1, GDF15, PDIA3, PSIP1, BASP1, TBC1D8, NISCH, ZMYM4, MEAF6, TLCD3A, GIGYF2, COL8A2, CREG1, TMEM268, SIGLEC15,
TRIT1, PLPP2, RIPOR2, BPHL, BSPRY, FAN1, MOSPD2, KIAA0319L, MSN, YRDC, P3H1, HSPA5, GNL2, DNAJC7, GTF2H4, MOGS, SF3A3, PACSIN2, LOC102724594, PARK7, ARAP3, CHPF2, MANF, ZYX, OGFOD1,
RBM4B, TAF12, PSMB2, NFE2L3, NNAT, POLE3, CLASRP, LOC128031832, CASD1, NXT1, ZRSR2, MFSD1, PLEKHS1, TMEM165, RNF146, FOXRED2, MANBA, AGO4, MYDGF, RNF25, INPP5B, EIF3I, TMEM230, MGA, GMCL1,
NQO2, ACP2, BSG

Gene list: CRCGN017_MCF10A.WT.HP_24H:I17
xylene mixture (60% m-xylene, 9% o-xylene, 14% p-xylene, 17% ethylbenzene) 32.27 um perturbation at 24 h in MCF10A.WT.HP (Carcinogenome)
